# BAS-012416453-6908

Organism: Homo sapiens
Source: Harmonizome dataset CMAP Signatures of Differentially Expressed Genes for Small Molecules
Set type: small molecule perturbation
Association: gene-small molecule associations by differential expression of gene following small molecule perturbation
Measurement: gene expression by microarray

Increased expression (98):
- JMJD1C (jumonji domain containing 1C)
- CEP76 (centrosomal protein 76)
- ETNK1 (ethanolamine kinase 1)
- ABI1 (abl interactor 1)
- CHKB (choline kinase beta)
- AASDHPPT (aminoadipate-semialdehyde dehydrogenase-phosphopantetheinyl transferase)
- SCYL3 (SCY1 like pseudokinase 3)
- PSMB2 (proteasome 20S subunit beta 2)
- ZNF747 (zinc finger protein 747)
- SNX1 (sorting nexin 1)
- TRAM1 (translocation associated membrane protein 1)
- SOD2 (superoxide dismutase 2)
- PCMTD2 (protein-L-isoaspartate (D-aspartate) O-methyltransferase domain containing 2)
- CCP110 (centriolar coiled-coil protein 110)
- PRKAA1 (protein kinase AMP-activated catalytic subunit alpha 1)
- CCNG2 (cyclin G2)
- CDYL (chromodomain Y like)
- ZNF419 (zinc finger protein 419)
- CEP57 (centrosomal protein 57)
- ZBED4 (zinc finger BED-type containing 4)
- ATXN1 (ataxin 1)
- AIRIM (AFG2 interacting ribosome maturation factor)
- AMIGO2 (adhesion molecule with Ig like domain 2)
- WWTR1 (WW domain containing transcription regulator 1)
- CYLC1 (cylicin 1)
- CLIC4 (CLIC family member 4)
- BAHCC1 (BAH domain and coiled-coil containing 1)
- MARK4 (microtubule affinity regulating kinase 4)
- CRYZ (crystallin zeta)
- MLLT10 (MLLT10 histone lysine methyltransferase DOT1L cofactor)
- CBR4 (carbonyl reductase 4)
- PLEKHO2 (pleckstrin homology domain containing O2)
- HIRA (histone cell cycle regulator)
- NUDT13 (nudix hydrolase 13)
- ATAD2B (ATPase family AAA domain containing 2B)
- BEX4 (brain expressed X-linked 4)
- SYNGR1 (synaptogyrin 1)
- EOGT (EGF domain specific O-linked N-acetylglucosamine transferase)
- MID1 (midline 1)
- SP100 (SP100 nuclear body protein)
- RCBTB1 (RCC1 and BTB domain containing protein 1)
- TGIF1 (TGFB induced factor homeobox 1)
- CSTA (cystatin A)
- TMED7 (transmembrane p24 trafficking protein 7)
- AVL9 (AVL9 cell migration associated)
- LAMP1 (lysosome associated membrane protein 1)
- PIGH (phosphatidylinositol glycan anchor biosynthesis class H)
- CCSER2 (coiled-coil serine rich protein 2)
- DACH1 (dachshund family transcription factor 1)
- TRAPPC11 (trafficking protein particle complex subunit 11)
- NNT (nicotinamide nucleotide transhydrogenase)
- TRIM5 (tripartite motif containing 5)
- DDIT3 (DNA damage inducible transcript 3)
- LOC644450
- MTM1 (myotubularin 1)
- F3 (coagulation factor III, tissue factor)
- HAUS5 (HAUS augmin like complex subunit 5)
- GINS3 (GINS complex subunit 3)
- CEP162 (centrosomal protein 162)
- PPM1E (protein phosphatase, Mg2+/Mn2+ dependent 1E)
- UBXN4 (UBX domain protein 4)
- HAUS6 (HAUS augmin like complex subunit 6)
- NCKAP1 (NCK associated protein 1)
- SSX2IP (SSX family member 2 interacting protein)
- EPPK1 (epiplakin 1)
- TSFM (Ts translation elongation factor, mitochondrial)
- RFC3 (replication factor C subunit 3)
- FAM149B1 (family with sequence similarity 149 member B1)
- GIT2 (GIT ArfGAP 2)
- CASP8AP2 (caspase 8 associated protein 2)
- GOLGA8B (golgin A8 family member B)
- HNMT (histamine N-methyltransferase)
- BAX (BCL2 associated X, apoptosis regulator)
- RAD23B (RAD23 nucleotide excision repair protein B)
- DCLRE1A (DNA cross-link repair 1A)
- ZNF816 (zinc finger protein 816)
- IFT25 (intraflagellar transport 25)
- THNSL1 (threonine synthase like 1)
- PARPBP (PARP1 binding protein)
- ETAA1 (ETAA1 activator of ATR kinase)
- TCF7L2 (transcription factor 7 like 2)
- SOCS5 (suppressor of cytokine signaling 5)
- TNK1 (tyrosine kinase non receptor 1)
- MACF1 (microtubule actin crosslinking factor 1)
- ADGRG6 (adhesion G protein-coupled receptor G6)
- TP53I11 (tumor protein p53 inducible protein 11)
- GCA (grancalcin)
- RHOBTB3 (Rho related BTB domain containing 3)
- AREG (amphiregulin)
- IRF2 (interferon regulatory factor 2)
- RRP15 (ribosomal RNA processing 15 homolog)
- CEP72 (centrosomal protein 72)
- CEP290 (centrosomal protein 290)
- ZFYVE9 (zinc finger FYVE-type containing 9)
- SQLE (squalene epoxidase)
- IDH3G (isocitrate dehydrogenase (NAD(+)) 3 non-catalytic subunit gamma)
- PRR14L (proline rich 14 like)
- ARID4A (AT-rich interaction domain 4A)

Decreased expression (99):
CAMK1, SOWAHC, HDAC5, UBE2S, RCC1L, DEAF1, PIN1, B4GALT2, ZNF205, PRMT1, RNF25, CLIC3, LRRC8E, SLC25A23, SH3BGRL3, NRSN2, CCNT1, MAP3K3, DGCR11, LZTS3, OGFRL1, MOGS, NUDT1, MAPK12, RHOG,
TNFRSF12A, BRAF, FAM86C1P, DAPP1, CDK9, CLDN7, L2HGDH, NLRX1, RSPH14, RIGI, WDR62, DHX8, NCSTN, GATA4, CRIP2, RABGGTA, MICALL2, RAB3A, PDP1, ATAD3A, ANP32A-IT1, MRM1, TRAF6, MACO1, CTSD,
ARC, DNAJB2, ARMC6, LHX1, HGSNAT, ABHD17A, FAAH, ZBTB48, PODXL2, TCTN1, SMYD5, OR7E156P, SH2D4A, IL17RA, PDLIM2, DHRS11, ASB8, PSENEN, LTBP3, ASB7, ZYX, MOSPD3, MGAT1, MPI, MRPL28,
DBNDD1, EPHX1, P2RY6, SCMH1, CAPN1, AGPAT3, PIGQ, SUZ12P1, WDCP, MTMR12, TMEM115, RHPN1-AS1, KCNN4, REXO4, TH, SLC4A8, SMA4, PRPH, TUBG2, MRNIP, P2RX4, TRPM4, RIBC2, INF2
